Organism: Homo sapiens
Source: Harmonizome dataset LINCS L1000 CMAP CRISPR Knockout Consensus Signatures
Set type: gene perturbation
Association: gene-gene associations by differential expression of gene A following perturbation of gene B
Measurement: gene expression by L1000 assay

Increased expression (250):
ANO10, DACH1, GNAS, OLFM4, CCL20, SLC26A3, XIC, ZDHHC6, SLC38A1, KLK5, NCAM1, RELB, KLF4, PPIF, IL13RA2, GPNMB, QPCT, PEG10, DHRS2, TENT5A, OSR2, EGR3, H1-0, SMPDL3A, ST6GALNAC5,
MAF, GPRC5B, S100P, SERPINB7, CLGN, TPD52, RAD23B, CD40, IFI27, GPM6B, CRYAB, MRPS16, TM9SF3, ASS1, ZNF91, SC5D, ODC1, CRABP1, SEMA3C, DLK1, KLF5, MAGED1, RNF167, CDC20, CRK,
DUSP5, INPP5A, COL14A1, SCG5, HMOX1, CPVL, CFB, PLK2, BMP2, ALCAM, SLC39A4, MAP1LC3B, SPINK1, IRS2, AMDHD2, HMGCS2, MED13L, PRDX2, SDC4, CEBPA, UCP2, SFRP1, TBC1D12, PLBD1, ETNK1,
CHEK2, FRZB, SGCE, ABCA12, MIR22HG, NRCAM, ROBO1, IGF1, FAM110B, CALML5, MT1E, KLF6, DEPTOR, IL1R1, H2AC8, JUNB, CXCL10, ACP5, ARG1, KMT5B, SLC24A3, RNF103, ADAMDEC1, TUBA4A, DKK1,
BSG, LRPAP1, TNFRSF10B, JCHAIN, HAL, GNA11, PBLD, TNFAIP3, RYBP, PDXK, UPP1, MICAL2, CTSV, CAB39, VPS26A, FOSB, SI, TNIP1, SORT1, BRD4, KLHL21, INAVA, LGALS3, CLCA1, RNF6,
BAZ2B, PSAP, DNAJC12, SIRT1, TAX1BP3, JAG1, ZBTB10, FABP7, TSC22D1, TBX3, IFITM1, ITGAV, ZNF410, NEAT1, CSRP3, GLS, AKR1B10, GARS1, GRN, FAR2, STC2, STAMBP, CHIC2, BTBD3, ATF7IP,
LDLRAD4, UBL3, FEZ1, CRISPLD2, LUM, FOSL2, EFNB2, QPRT, RAB32, CADM1, ALDH3B2, SLC30A1, SLC46A3, OSBPL2, SIK3, CXCL13, RAB5A, SNX16, MMP2, NAB1, SGCB, ARF4, ABAT, PSEN1, EXOSC4,
GALNT3, MKKS, ARHGAP12, CA2, CHGB, MRPS28, MYO1D, LMNA, RAP1GAP2, CLDN3, UGT2B17, ACVR1, GOLGA8A, ADAMTS5, BTG2, COL16A1, AKAP8L, ACTN1, CHKA, CCN3, DEFA5, NR3C1, MAB21L1, LIMK2, CTSC,
OAT, INPP4B, KRT7, OVOL2, NMU, APMAP, IFIT1, RRAGD, CNTN1, CREB1, BEX4, CLMN, TMEM70, ELF1, LCN2, EGR2, CYBA, MX1, EGR1, CTSA, IQGAP2, HAUS3, TAC1, ZPR1, ERP44,
NIT1, PDGFC, SRPK2, MRPL57, MAEA, BLNK, SHTN1, ERCC1, FGFR1, ARL4A, CHN2, OSBPL1A, SULT1C2, THAP12, EDN3, MYLK, DKK2, PUF60, MYB, SST, OPLAH, LIPG, BAD, F2RL1, NPTX2

Decreased expression (250):
CASP2 EIF1AY KRT13 SYNGR3 S100A9 SRGN ENO2 TIMM22 RBM34 SCD SLC4A4 RPS4Y1 SPRR3 S100A7 KDM5D PODXL FASN CDK14 PLS3 EFEMP1 AGTR1 TGFBR3 CAST COLEC12 GBE1
AQP3 GJA1 CALD1 SERPINB3 KIF20A ECI2 TFF3 NRN1 IFI16 ADM DNMT3A RGS4 SERPINB6 STOM IPO13 ALDH3A1 TRIB2 NQO2 CYP26A1 ALDH5A1 VEGFA PRF1 CDH3 DDX3Y XPO7
PXDN SLC15A2 HS3ST1 ABCC4 DCXR NTS FLOT1 PSAT1 IFRD2 AMACR PLK1 LOX DHCR24 RGCC TCTN2 CEACAM5 JAG2 BAMBI LAMA4 H2AZ2 TBL1XR1 UNC119B FGFR3 BPHL CBX5
SEC14L1 ADAM28 DMD NCAPD3 MMP1 ANKS1B CEMIP HILPDA NRGN RBBP4 ACAT2 CST7 BHMT GLYAT PAMR1 SLC1A1 DHFR GNE PTPRN2 ANXA1 EPB41L1 RNF128 TACC1 CFI DDIT4
SKAP1 CA9 NDRG1 KCNN2 NVL S100A2 PRKAR2B LRP8 RBM8A OLFM1 PSIP1 LYN DBN1 HLA-DOB CDK2 PRODH POLE2 GZMB RAB3B SWAP70 MTHFD1 BATF3 SNX10 ALDH4A1 PRKCA
CNN3 CIT CAMK2N1 RALB CD59 GLUL PTCH1 PPARG IPO7 UPK1B TIMELESS FSTL1 STEAP1 LPXN FANCG FAM13A SFTPA2 ZNF106 BAZ1B PKM HMGB3 ACLY FAM149A KRT5 PCSK1N
BPIFA1 SLC17A1 FOXD1 TNC SSBP3 MAL LMO3 CETN2 CCKBR PPBP SLC2A3 TPM2 NUP205 LAPTM5 P4HA1 HSP90AA1 TRIM22 VSNL1 PIR TFDP1 TMEM47 OXA1L ILK KCNJ15 PPP1R1A
HGD OPHN1 FARP1 TAOK3 TCN1 CACNA2D2 CNOT4 AHNAK2 SPARCL1 AGK SNRNP25 TM4SF1 SCD5 SLC17A3 SLC6A8 SPTBN1 MYCBP RAC2 SFTPD SERPINB4 PCOLCE ST3GAL1 DPH5 HNRNPH1 PRKD3
ADAM9 TDP1 MEIS2 LMAN1 KRT15 STX1A SRPX2 MARCKSL1 DNAJA1 GBA3 KIF23 DTX4 CAMK2B NUP210 SLC27A2 ELOVL5 ACOT13 PIP4K2B PLSCR4 P3H2 LDB2 TOMM22 LTBP1 BBOX1 FERMT2
USP9Y TUBB2A TMEM109 TCAF1 CCT2 ARHGAP32 NUDT11 DAB2 MAPT STK17A TSPAN1 TINAGL1 DCHS1 CTR9 AGRN NPM3 HOPX ADCY1 ELK4 ALDOC NEIL3 CAMK2A TPI1 C14orf132 ZDHHC11

Gene list: SERPINB8
serpin peptidase inhibitor, clade B (ovalbumin), member 8. The superfamily of high molecular weight serine proteinase inhibitors (serpins) regulate a diverse set of intracellular and extracellular processes such as complement activation, fibrinolysis, coagulation, cellular differentiation, tumor suppression, apoptosis, and cell migration. Serpins are characterized by well-conserved a tertiary structure that consists of 3 beta sheets and 8 or 9 alpha helices (Huber and Carrell, 1989 [PubMed 2690952]). A critical portion of the molecule, the reactive center loop connects beta sheets A and C. Protease inhibitor-8 (PI8; SERPINB8) is a member of the ov-serpin subfamily, which, relative to the archetypal serpin PI1 (MIM 107400), is characterized by a high degree of homology to chicken ovalbumin, lack of N- and C-terminal extensions, absence of a signal peptide, and a serine rather than an asparagine residue at the penultimate position (summary by Bartuski et al., 1997 [PubMed 9268635]).[supplied by OMIM, Jan 2010] (NCBI Entrez Gene Database, 5271)
Link: https://ncbi.nlm.nih.gov/gene/5271
